Organism: Mus musculus
Source: Enrichr library TF Perturbations Followed by Expression
Set type: genes differentially expressed after knockdown, knockout, mutation or overexpression of the named gene
Resource: http://www.ncbi.nlm.nih.gov/geo/

Up-regulated or higher (187):
Uqcrq, Rps23, Smoc1, Ogdh, Hao2, Hebp1, Rpl27a, Lbp, Herpud1, Mpc2, Apoc1, Gc, Sdhd, Idh2, Pla2g12a, Rae1, Hrg, Rpl21, Apom, Inpp4a, Hsd17b11, U2af2, Tat, Cdo1, Rps2,
Rps26, Polr2k, Cps1, Gnai2, Ube2r2, Ndufv1, H19, Gsta2, Apoa1, Rabac1, Clk1, Rps27a, Tpt1, Cd74, Ugp2, Pigr, Flnb, Alas1, Nucleolin, Pck1, Mia3, Arhgdia, Snrpb, Slc23a2, Rpl7a,
Rps5, Igfbp2, Btg2, Scarb1, Ybx1, Chchd10, Rack1, Ang, Gabarapl1, Rpl28, Slc2a2, Alb, Sgta, Serpina6, Kng1, Rps6, Rgs16, Pcp4l1, Igkc, Rpl5, Acaa2, Epn1, Apoa2, Rps11, Ugt1a10,
Rnase4, Ndufa7, Retreg1, Pon1, Aass, Tent5a, Aldob, Stbd1, Rps15a, Vamp8, Rplp1, Enpp2, Cyp2e1, Rpl8, Mia2, Afm, Ctsl, Rarres2, Cnn3, Rps3, Cox7c, Nr1i3, Dcn, Ahcy, Acadm,
Cog6, Rpl13, Fdft1, Tef, Dclre1a, Gstt1, Pah, Rpl37, Adrb3, Trim28, Lgals1, Itih3, Cox7a2, Rpl10, App, Nrbp2, Itih2, Rbp4, Gnmt, Aco2, Dnaaf10, Gstm1, Rpl7, Apoc4, Npc1,
Rps7, Hgfac, Rpl36, Uox, Rps10, Cyp1a2, Agt, Rpl34, Fbxo21, Sun2, Gstt2, Rpl41, Lpl, Hmgn1, Hspa9, Rps17, Eif1, Apoe, Igfbp1, Hsd11b1, ADH1A, Kmt5a, Naxe, Rpl23a, Inmt,
Eef1a1, Ahsg, MARC2, Abcc3, Pcdha12, Rpl19, Rbm17, Agxt, Rnf10, Rnf141, MT2A, Dnpep, Anxa6, Rpl3, Cd63, Rps4x, Jund, Polr2a, Apoh, Fga, Gstm3, Gnpnat1, Gsk3a, Ngef, F5,
Slc7a2, Rps28, Il1rn, Cyb5a, Fmo3, Ptp4a1, Tdo2, Rnf149, Rps24, Rpl6, Tcn2, Plk3

Down-regulated or lower (313):
Gjb1, Rab18, Cela1, S100a10, Cfi, Gclc, Dstn, Ube2l3, Cpn1, Pgm2, Fdps, Aldh2, Timm23, Gcdh, Pcbp1, Pdhb, Cyc1, Elob, Pcyt2, Adk, Serpinf1, Masp1, Tars1, Grhpr, Hmgcs2,
Psen2, Uqcr11, Pzp2, Srebf1, Pgk1, Cyp7b1, Ghr, Comt, Hamp, Pja1, Gapdh, Cfhr2, Srpra, Reep6, Fgg, Acsl5, Gclm, Ssr3, Fkbp4, Ebp, Psmd6, Serpina10, Ephx1, Tram1, Adipor2,
Fkbp8, Tfr2, Errfi1, Hibadh, Krt8, Me1, Lifr, H1f0, Grina, Snx3, Abcd3, Cryz, Slc25a1, Zfand6, Prdx5, Dct, Serpind1, F9, Gorasp2, Dnaja1, Mid1ip1, Sec61b, Igfals, Dmgdh, Apoc2,
Gnas, Arpc2, Fpgs, Hsd3b7, Suclg2, C9, Esd, Chuk, Gabarap, Nherf1, Fads1, Igf1, Glo1, Cideb, Hmgcs1, Nit2, Sc5d, Acly, Gpam, Thrsp, Lamp1, Qdpr, Pter, Hsd17b2, Pomp,
Serpinc1, Pemt, Fabp2, Fabp1, Xbp1, Cyb5r3, F2, Slc35b1, Bhmt2, Prdx3, Marchf6, Pttg1ip, Eif3c, Akr1a1, Cfhr1, Myl12b, Tfpi2, Xpr1, Hpx, Slc25a19, Slc22a1, Chchd3, Selenof, Dhrs1, Orm2,
Hgd, Cpt2, Skp1, Apoa4, Lipc, Ptms, Ifitm3, Lamp2, Calm1, Slc26a1, Apof, Isoc1, C4bp, Abcg2, F12, Hagh, Fggy, Actb, Pcbd1, Rab5a, Cd164, Azgp1, Morf4l2, Phyh, Slc25a15,
Rnasek, Ctnnb1, Hsd3b2, Sdhc, Ppara, Slc6a13, Apcs, Cyb5b, Ddc, Tsc22d1, Msrb1, Ppib, Csad, Aifm1, Tuba1c, Aldh1a1, Plin2, Perp, Pgrmc1, Saa2, Rdh11, Gcgr, Slc10a1, Lrrc59, Lrg1,
Ppa1, Cyp8b1, Itm2b, Aldh9a1, Scp2, Psmc2, Slc35d1, Slc25a25, Fbp1, Upp2, Arg1, Psmc6, Mbl2, Lactb2, Tmem205, Ly6e, Ifi27, Clu, Hsp90b1, Gstz1, Ephx2, Ltbr, Hpn, Aqp8, Orm1,
Ei24, Elovl2, Jtb, Ran, Ndrg2, Tlcd4, Cp, Manf, Dbi, Ormdl3, Rmnd5a, Ambp, Tuba1b, Idh1, H2bc4, Abcb4, Kdelr1, Apob, Prdx6, Ttr, Aadac, Atp5f1a, Aldh7a1, Hspa5, Alas2,
Hif1a, Ppp2r5c, Ubc, Tymp, Idi1, Ahcyl1, Cfh, Ceacam1, G6pc1, Itih1, Ndfip1, Hsp90ab1, Serping1, Arf1, C8g, Plbd1, Ppia, Hdlbp, Pdia3, Prdx1, Rnf5, Gng5, Pklr, Asgr1, Rpl22l1,
Pdha1, Gpd1, Mgst1, Amy1, Slc25a20, Psma3, Itih4, Cat, Acox1, Cebpa, Lgals9, Hsd17b12, Gjb2, Egfr, Vtn, Fasn, Rnf11, Mcfd2, Dap, Fah, C3, Tkt, Hopx, Tmem176a, Fgb,
Rab9, Slc31a1, Sec61a1, Serp1, Sigmar1, Phlda1, Ldha, Lonp2, Gck, Psma4, Pdia4, Atp5mk, Hsd17b4, Elovl6, Ldlr, Chpt1, Rgn, Otc, Serinc3, Ugdh, Sec61g, B2m, Tmed7, Sumo3, Laptm4a,
Pcyox1, Atf5, Tle5, Id2, Cd302, Serpina12, Aox1, Sec14l2, Elovl5, Bhmt, C4a, Pltp, Plg

Gene set: POU1F1 MUT MOUSE GSE3129 CREEDSID GENE 1728
Study: GSE3129
